# lung cancer DB00928 human GSE29077 sample 2536

Organism: Homo sapiens
Source: Enrichr library Drug Perturbations from GEO
Set type: genes differentially expressed after treatment with a drug or compound
Resource: http://www.ncbi.nlm.nih.gov/geo/

Up-regulated or higher (280):
AARS1, ACTG1, AIMP2, ANP32B, ASNS, ASNSD1, ATF3, ATF4, ATIC, BMI1, BTG1, C8orf33, CARS1, CASC3, CCDC59, CCNB1IP1, CCT5, CCT6A, CEBPB, CEBPG, CEBPZ, CLIP1, CNBP, CNIH1, CRTC3,
CSNK1A1, CTPS1, CYCS, DAP3, DARS1, DDIT3, DDIT4, DDX10, DDX21, DDX42, DENR, DIMT1, DKC1, DNTTIP2, DUSP1, DUSP5, DYNC1H1, EDF1, EEF1B2, EEF1D, EEF2, EIF1, EIF2S2, EIF3A, EIF3D,
EIF3E, EIF3M, EIF4A1, EIF4A2, EIF4EBP1, EIF5, EIF6, EMG1, ENAH, EPRS1, EREG, F2RL1, FAM216A, FAU, FOSL1, FTH1, FTH1P5, FTL, GADD45A, GAR1, GARS1, GCLC, GCLM, GFPT1, GNL3,
GTPBP4, GYG1, HDAC2, HINT1, HMOX1, HSPA9, HSPD1, IARS1, IFRD1, IMMT, IMPDH2, INA, INTS13, IRAK1, IRS2, ISCU, KARS1, KCMF1, KPNB1, KRT10, KRT81, KYNU, LARP1, LRIF1, LRPPRC,
LRRC59, MAPK6, MARCHF7, MARS1, MATR3, METTL5, MFF, MKNK2, MLPH, MMADHC, MOCOS, MRPL15, MRPL3, MRPS30, MTHFD2, MTIF2, MXRA7, MYC, NAA50, NAE1, NAMPT, NARS1, NBPF15, NEDD4, NFE2L1,
NFE2L2, NGRN, NIBAN1, NOC3L, NOLC1, NOP2, NOP53, NOP56, NPIPA1, NPIPB5, NPM1, NR0B1, NSMAF, NSUN5, NUCLEOLIN, NUPR1, ODC1, OSGIN1, PA2G4, PABPC3, PCK2, PFDN2, PFKP, PKD1P1, PLK2,
POGK, POLR3E, PPP2R2A, PRMT3, PRNP, PSMA1, PSMB7, PSMD14, PSMD7, PTBP1, PTGES3, PYGB, RAN, RBCK1, RBM22, RCN1, RIOX2, RLIM, RND3, RPAP3, RPF1, RPL12, RPL13, RPL13A, RPL19,
RPL23A, RPL26, RPL27, RPL3, RPL30, RPL32, RPL34, RPL36, RPL36A, RPL37, RPL39, RPL4, RPL41, RPL6, RPL7A, RPL8, RPL9, RPLP0, RPLP0P6, RPLP1, RPS11, RPS12, RPS15A, RPS16, RPS17,
RPS18, RPS19, RPS2, RPS23, RPS24, RPS29, RPS3, RPS3A, RPS4X, RPS5, RPS6, RPS7, RPSA, RRN3, RSL1D1, RSL24D1, S100P, SACS, SARS1, SCAF8, SEC16A, SEH1L, SEPHS2, SET, SFN,
SINHCAF, SIRT1, SLC38A1, SLC38A2, SLC39A14, SLC3A2, SMOX, SNHG17, SNHG32, SNW1, SQSTM1, SRGN, STC2, STRAP, TAF7, TAF9, TARS1, TASOR2, TCEA1, TCERG1, TDP2, THAP12, TIPIN, TM4SF1, TMEM147,
TNFRSF12A, TNPO1, TPT1, TRIB3, TRIM16, TSC22D1, TSG101, TSPYL5, TXNRD1, UBA2, UBB, UBC, UBE2V2, UCHL1, UPF2, UPF3B, VDAC2, VRK2, XAGE1B, XBP1, XPOT, YARS1, YTHDF2, ZCCHC8, ZFR,
ZNF146, ZNF274, ZNF302, ZNF410, ZNF638

Down-regulated or lower (320):
ABCD3, ACLY, ACSL3, ACTB, ACTN1, ACTN4, ADAM9, AGR2, AHCYL1, AHSA1, AKR1B1, AKR1C3, ALCAM, ALDH1A1, ALDH3A1, ALDOA, ANXA1, ANXA2P2, ANXA3, ANXA4, AOPEP, AP2S1, AP3S1, ARL6IP1, ARL6IP5,
ARPC1B, ARPC3, ARPC5, ATP1A1, ATP1B1, ATP1B3, ATP2A2, ATP5F1A, ATP5F1C, ATP5F1E, ATP5MC1, ATP5MG, ATP5PF, B2M, B4GALT4, B4GALT5, BASP1, BEX3, BLVRB, CALM1, CALR, CAMK2N1, CAPN2, CAV1, CAV2,
CAVIN1, CBX1, CCNB1, CCND3, CCNG1, CD24, CD63, CD99, CDC50A, CDK1, CDK2AP1, CDKN3, CEMIP2, CETN2, CHCHD2, CIB1, CKS2, CLU, COA3, COL5A2, COTL1, COX6B1, COX7B, COX8A, COXFA4,
CRIP1, CRYZ, CTCFL, CTNNB1, CUTA, CYB5A, CYB5B, CYB5R3, CYP24A1, DAD1, DBI, DDOST, DHFR, DKK1, DLGAP5, DSG2, DSTN, DYNLL1, EID1, ENO1, ETFA, FABP5, FDFT1, FKBP3, FN1,
FSTL1, FZD2, G6PD, GABARAP, GALNT1, GCSHP5, GGH, GINS1, GJA1, GLRX, GMNN, GNG10, GNG11, GNG12, GNG5, GPX2, GTF2IP1, H2AZ1, H3P6, H4C3, HACD2, HCFC1R1, HIF1A, HMGN3, HNRNPA1L2,
HNRNPA1P10, HNRNPA2B1, HNRNPA3, HPCAL1, HPGD, HPRT1, HSBP1, HSD17B11, HSP90B1, HSPA1A, HSPA1B, HSPA2, HSPB1, HSPE1, ID1, ID2, IER3, IGFBP4, IGFBP7, ITGAV, ITM2B, JPT1, JUP, KPNA2, KRT18,
KRT8, KTN1, LACTB2, LAMA5, LAMB1, LAMTOR5, LAPTM4A, LAPTM4B, LASP1, LBH, LDHA, LGALS1, LGR4, LIPA, LOC728825, LSM3, LXN, MAD2L1, MAGED1, MALL, MANF, MARCKSL1, MDH1, MGST3, MIR1244-3,
MIR21, MMD, MORF4, MPC2, MPRIP, MSMO1, MSN, MT1HL1, MT1X, MT2A, MTUS1, MYL12B, MYL6, NACA4P, NDUFA1, NDUFB1, NDUFB2, NDUFB3, NDUFB4, NDUFC2, NDUFS5, NEDD8, NME4, NNMT, NPC2,
NPTN, NPTX1, NTS, OAT, OPN3, ORMDL2, PALLD, PBK, PBX1, PCLAF, PCNA, PDIA4, PDIA6, PDXK, PEBP1, PEG10, PFKFB3, PFN1, PGAM1, PGD, PGK1, PGRMC1, PKM, PLOD2, PLS3,
PMEPA1, POLR2L, PON2, POP5, PPIB, PPP3CA, PRC1, PRDX1, PRDX3, PROCR, PRR11, PRSS23, PSMB3, PSMD2, PSME2, PTTG1, QARS, RBBP7, RDX, RHOA, RHOC, RPA3, RPN2, RPS26, RPS27L,
RRM2, RTL8C, S100A10, S100A11, S100A4, S100A6, SARAF, SAT1, SCD, SCP2, SDCBP, SEC11A, SEC23A, SEC61B, SERPINE2, SH3BGRL, SHCBP1, SLC25A24, SLC26A2, SNRPD2, SNRPD3, SNRPG, SOD1, SPINT2, SPP1,
SPTSSA, SRP14, SRSF3, SRSF9, ST3GAL5, STRA13, SUMO2, TAGLN2, TAX1BP3, TCEAL9, TFPI2, TGFBI, TIMM8B, TKT, TMA7, TMEM123, TMEM14A, TMSB10, TMSB4X, TNFRSF1A, TNS3, TOB1, TOP2A, TP53I3, TPI1,
TPM1, TRAM1, TSPAN13, TSPAN3, TUBA1A, TUBA4A, TUBB, TUBB3, TUBB4B, TUBG1, TYMS, U2AF1, UGDH, UGP2, UQCR10, VCL, YWHAB, YWHAQ, YWHAZ, ZWINT

Study: GSE29077
